Organism: Homo sapiens
Source: Harmonizome dataset Carcinogenome Chemical Perturbation Carcinogenicity Signatures
Set type: small molecule perturbation
Association: gene-small molecule perturbation associations by differential expression of gene following small molecule perturbation
Measurement: gene expression by L1000 assay

Increased expression (24):
- TIAM1 (TIAM Rac1 associated GEF 1)
- NUDT9 (nudix hydrolase 9)
- CHMP6 (charged multivesicular body protein 6)
- CARMIL1 (capping protein regulator and myosin 1 linker 1)
- CXCR4 (C-X-C motif chemokine receptor 4)
- INPP4B (inositol polyphosphate-4-phosphatase type II B)
- EPN2 (epsin 2)
- MAP7 (microtubule associated protein 7)
- FZD7 (frizzled class receptor 7)
- C2CD2 (C2 calcium dependent domain containing 2)
- SNAP25 (synaptosome associated protein 25)
- LCN2 (lipocalin 2)
- STK10 (serine/threonine kinase 10)
- CHN1 (chimerin 1)
- NOL3 (nucleolar protein 3)
- ATP11B (ATPase phospholipid transporting 11B (putative))
- CD40 (CD40 molecule)
- AKT1 (AKT serine/threonine kinase 1)
- LYN (LYN proto-oncogene, Src family tyrosine kinase)
- SFTPB (surfactant protein B)
- KIF5C (kinesin family member 5C)
- GPATCH8 (G-patch domain containing 8)
- HLA-DRA (major histocompatibility complex, class II, DR alpha)
- POLE2 (DNA polymerase epsilon 2, accessory subunit)

Decreased expression (19):
- LDHD (lactate dehydrogenase D)
- ZNF586 (zinc finger protein 586)
- CD320 (CD320 molecule)
- DSG2 (desmoglein 2)
- CCNB2 (cyclin B2)
- CDKN1B (cyclin dependent kinase inhibitor 1B)
- NRIP1 (nuclear receptor interacting protein 1)
- NT5DC2 (5'-nucleotidase domain containing 2)
- OXA1L (OXA1L mitochondrial inner membrane insertase)
- CCNB1 (cyclin B1)
- TLCD3A (TLC domain containing 3A)
- SLC7A5 (solute carrier family 7 member 5)
- MAPK13 (mitogen-activated protein kinase 13)
- CD58 (CD58 molecule)
- GNAS (GNAS complex locus)
- TRIB1 (tribbles pseudokinase 1)
- GDPD5 (glycerophosphodiester phosphodiesterase domain containing 5)
- HYOU1 (hypoxia up-regulated 1)
- ABCF1 (ATP binding cassette subfamily F member 1)

Set: CRCGN010_HEPG2_24H:N16
cupferron 4.97 um perturbation at 24 h in HEPG2 (Carcinogenome)
